Organism: Homo sapiens
Source: Enrichr library LINCS L1000 CRISPR KO Consensus Sigs
Set type: genes differentially expressed after knockdown, knockout, mutation or overexpression of the named gene
Resource: https://maayanlab.cloud/sigcom-lincs/#/Download

Up-regulated or higher (246):
MUC16, NQO2, GDI2, DHTKD1, WNT5A, RAB25, HMMR, CDC20, RHOT1, SKP2, CALD1, GINS1, AHI1, BAMBI, DDX42, PLS1, NUSAP1, HOXA5, SRC, UNG, UGT2B17, GFAP, ATP2A2, HLTF, ID3,
KDELR2, NLRP2, PEX11B, CCNF, ADH1B, ERAP2, MYBL1, CHST15, ASPM, HNRNPD, BPHL, EHMT2, EPHB2, UBE2G2, ARHGDIA, GLO1, HS3ST1, CCNB1, B3GALNT1, AHCYL1, HNRNPH3, BRD3, RPS6KA5, EREG, ADARB1,
RPS4Y1, HPF1, ADAM28, EZH2, SIK1, KIF11, LMNB1, ANXA6, EFNB2, HMGB2, SMYD3, ARHGEF9, SEPHS1, ARHGEF12, MCM6, BASP1, LANCL1, ANP32E, ST6GALNAC2, CCNA2, NUDT6, DRC9, PPAT, PSD3, CCK,
TRIB2, BIRC5, MLPH, TCAF1, MEF2C, AKT1, PAICS, AMD1, SRSF6, TRIP13, NR2F1, ADORA2B, PPP3CA, ME2, EIF2AK1, EFHD1, PIP5K1B, BTBD3, SLC26A2, TTC3, RIOX2, SLC25A13, PTCH1, LIG1, SUMO3,
PURA, RASSF2, TSEN2, ENO2, PAX6, ERO1A, DCK, LLGL2, MAMLD1, REG3A, MEIS1, TOX3, RRM2, CAMK2N1, MRPS27, HSDL2, FOXG1, PCNA, AMIGO2, GJA1, TDP2, MAP2K6, CTNNB1, MFAP3L, COL4A5,
BCLAF1, PPM1H, LMO4, FOXF1, TRMT5, CENPF, ALDH5A1, NPR3, POLE2, LSM2, EIF1AY, ACSF2, AKAP7, PBLD, AGR2, ACP6, ADAMDEC1, EFEMP1, LGSN, KDM5D, CDKN3, PTTG1, VANGL1, LEFTY1, MSX1,
FAM169A, SPARC, SPA17, PAPSS1, CDCA4, ANKRD36, KIF15, SH3BGRL, RSAD1, TUBB, PPP3CB, HNRNPL, SH3GLB2, HMGA1, RAI14, DIP2C, LRBA, ATXN1, JADE2, BRCA1, ZW10, ZSCAN18, HLF, SLC25A11, FBXW2,
NCAPD2, DAPK1, F2R, SRSF1, IGFBP5, IVNS1ABP, RPS6KA1, NRN1, IPO5, ALDH3A1, PSIP1, TYMS, HNRNPA3, FUT9, RXRA, ALDH3A2, ANP32A, TSPAN4, NR1D2, HMGCR, CRNKL1, AQP4, SUCLG2, ENPP4, NUDT21,
SH3BP4, CYP26B1, SET, CUEDC1, TFDP1, FZD5, LGR5, DLGAP5, HTRA1, SLC2A4RG, TPD52, TIPRL, FGFR3, PBX1, CADPS2, MIS18A, TOMM20, BNIP3L, COLEC12, SUB1, SATB2, ECI2, RDX, TARBP1, JAKMIP2,
RHOA, CELSR1, GPM6A, DHFR, SORD, GNAS, PER3, TCFL5, CADM1, ENC1, CCNG1, GALNT11, COL4A6, ZBTB38, GMDS, TPX2, SNX5, RAB40B, CKB, IMPDH2, MYH10

Down-regulated or lower (241):
ABCB1, ACKR1, ACSL1, ACTC1, ADIRF, AGT, AIM2, ALAS1, AQP3, ARG2, ARHGAP29, ARHGEF2, ASNS, ASS1, ATF3, AZGP1, BCAM, BTG1, BUD31, C4BPA, CACNA2D2, CALCA, CALML3, CAVIN3, CCL2,
CCL20, CCNL1, CD55, CDC34, CDKN1A, CFB, CHAC1, CHI3L1, CHIC2, COL14A1, COL16A1, COXFA4L2, CRABP1, CRABP2, CREBBP, CRYAB, CSRP1, CTSL, CXCL14, CXCL2, CXCL8, CYB5R1, CYB5R2, CYP4B1, DCHS1,
DCLK1, DDIT3, DNAJA3, DRAP1, DUSP6, DYRK3, EFNA1, EGR1, EHD3, EIF5, EIF5B, ELOB, EPHA2, ESYT1, ETS1, FABP4, FGA, FGB, FGFR1, FGG, FHL2, FLT3, FNDC3A, FOS, FOSB,
FOSL2, FYN, GAB2, GABRE, GADD45A, GAREM1, GBP2, GNG11, GPNMB, GRN, GSTP1, GULP1, HBEGF, HMOX1, HOXC6, HOXD1, HSPA1A, HSPA6, HSPB1, HSPB8, IFI27, IFIT3, IFRD1, IL32, INHBA,
INPP1, ISG20, ITGA5, JMJD6, KDM6A, KHDRBS3, KLF6, KRT14, KRT15, KRT17, KRT23, KRT5, KRT6B, LBH, LGALS8, LRRC41, LSM5, LUM, LY96, LYRM1, MFSD1, MGLL, MKNK2, MLLT11, MMP2,
MRPL13, MSRB1, MT1E, MT1G, MT1H, MT1HL1, MT1X, MVP, MXD4, MYC, NDRG1, NEFH, NEFM, NEU1, NFKBIA, NGFR, NIT1, NKG7, NNMT, NPC1, NRIP3, NSDHL, NUP58, NUPR1, OFD1,
ORM1, ORMDL2, OSER1, P2RX5, P3H2, P4HA2, PDCD10, PDCD4, PDGFRL, PDLIM4, PDZK1IP1, PEG10, PELI1, PELO, PFDN4, PLAAT3, PLIN2, PMAIP1, POLD4, PPP1R15A, PPP1R3C, PSME4, PTN, PTPRE, PVALB,
PYCARD, RABEP2, RABGGTB, RAP1GAP, RET, RGS16, RGS4, RGS5, RHBDF1, RND3, RNF6, RPS17, RPS27L, RRAGC, S100A11, S100A2, S100A8, SC5D, SCAND1, SEC61G, SERPINA1, SERPINA3, SERPINB2, SFRP4, SGK1,
SH3BGRL3, SH3GLB1, SLC2A1, SLC2A6, SLC30A1, SLC31A2, SLC35G2, SLC38A1, SLC43A3, SLCO3A1, SNCG, SOD3, SPINK1, SPRR2B, STX4, SUPV3L1, TAC1, TARP, TENT5A, TES, TEX10, THBS4, TIPARP, TM4SF1, TMEM176B,
TNFAIP3, TNFRSF21, TNS1, TP63, TRIM29, TTC39A, TUBA4A, TXNDC9, UBFD1, UPP1, USP15, USP3, VAMP8, VAT1, VTCN1, WDR45

Set: SEPHS2
